Organism: Rattus norvegicus
Source: Enrichr library DrugMatrix
Set type: genes differentially expressed in rat or human cells and tissues after a compound
Resource: https://ntp.niehs.nih.gov/drugmatrix/

Up-regulated or higher (332):
Lactb2, Mrps33, Pdia5, RGD1561181, Gsta2, Rbp1, Havcr1, Txn1, Apoa1, Sod1, Rpl32, Crem, Mrpl32, Krcc1, Trappc13, Rab38, Zfp354a, C4bpb, Mtarc1, Use1, Hsd17b6, Sdhd, Bet1, Orm1, Apoo,
Hspb8, RGD1565157, Calm2, Psma6, Gamt, Cycs, Pdk1, Babam2, Rps19, Sub1, Jade1, Adss2, Rbis, Pbld1, Nit2, Tpm4, Perp, Slc37a4, Fmo5, Ugt2b15, Hmga2, Churc1, Phb2, Mrps23, Itpa,
Slc22a1, Mrpl41, Ier2, Ndel1, Coq5, Bzw1, Mrpl16, Pdia4, Pfkfb1, Nlgn2, Rpl35a, Rpl39, Ndufb11, LOC120101643, Washc3, Psmc1, Gstm1, Gsta3, Tfrc, Grpel1, Eif2s1, Psmb4, Micos10, Smad5, Sds, RGD1564906,
Top1, Imp3, Lyplal1, Chdh, Me1, Cks1b, Atf3, Sdcbp, Polr2g, Junb, Glod5, Mrpl17, Ebpl, Snrnp27, Maob, Cyp2e1, Tat, Eif2s2, Fasn, Atp5po, Nupr1, Srsf11, Pcbp1, Ccl6, Fabp1,
Chchd3, Nedd8, Slc19a2, Sephs2, Gchfr, Cyp2c11, Nme2, Sec11c, Sec22b, Sdf2l1, Ndufv2, Uqcrc2, Pabir1, Ifrd1, Apoc1, Ccnl1, Prdx1, Rps17, Psmb7, Zfp36l1, Hnrnpf, Cstb, Atp5f1c, Gfm1, Slc25a3,
Pyroxd2, Mrps30, Hsd17b12, Rps3a, Fos, Rpl10, Hibch, Lamp2, Hspa8, Snrpel1, Npm1, Tceal8, Rps10, Enpp2, Zfp36, Depp1, Dnajc3, Kansl1l, Chmp5, RGD1309362, Rps20, Tubb4b, Arf4, SULT1C1, Nipsnap3a,
Selenof, Pecr, Tbca, Spp2, Bkgd, Tsc22d1, Uxt, Bola3, Serp1, Sc5d, Cxcl12, Plaat3, Cdc42, Sar1b, Gadd45a, Fam162a, Dhtkd1, Rpl12, Alad, Klf9, Slc2a2, Urah, Atp5mc2, Ccl22, Psma1,
Comt, Col4a1, Pdk4, Vps51, Ephx2, Plpp5, Ubr7, Psma4, Hsd17b2, Rarres2, Tceal9, Selenoh, Ddc, Bcap31, Hmgcr, Fkbp11, Mcee, Ppa1, Tnfrsf9, Hmgn1, Ca5a, Fbxo22, Osbpl9, Psma5, Tmem14c,
Hnrnpm, Timm8a1, Vps29, Smim14, Rhoa, Prpsap2, Timm10, Btg2, Slc27a2, Uox, Atp5pb, Coq3, Rps8, Unc50, Arg1, Abi3bp, Alas1, Hmbs, Mpc1, Sec23b, Manf, G6pd, Kdelr2, Banf1, Gk,
Nifk, Rpl23, Jun, Timm23, Gnpnat1, Bpnt1, Dlat, Bri3, Rcl1, Psmc5, Nipsnap1, Pdia3, Decr1, Igfbp2, Sult1e1, Mrpl15, Adamts1, Vmp1, Ube2b, Anp32a, H1f0, Rraga, Cela1, Egr1, Gdi2,
Dram2, Hprt1, Creld2, Dazap1, Gck, Cyp2c22, Cth, Ttn, Psmd6, Ndufa5, Acta2, Ran, UGT1A6, Smim7, Pacc1, Gtf2h5, C1qbp, Auh, Ubl3, Kgd4, Fabp7, Cyp7a1, Mrfap1, Esd, Pck1,
Akr1d1, Rpsa, Trib1, Ltn1, Herpud1, Acly, Rheb, Cept1, Retreg1, Mal2, Mgat2, Fth1, Ssr2, Klf6, Thnsl2, Mrps7, Dstn, Eef1b2, Mdh2, Rpl10a, Psme1, Ca3, Atp5mc3, Popdc2, Mgst1,
Gbe1, Nae1, Slc2a5, Adi1, Tmed2, Hhex, Tmem50a, Cyp2c6, Fads1, Mtch2, Ugdh, Ipo7, Yipf5, Hspe1, Cyp2a2, Nudt7, Sec11a, Commd6, Pfdn1, Mrpl53, Fads2, Cisd1, Skic8, Psma2, Dusp7,
Enc1, C1qa, Lurap1l, Tmem126a, C18h18orf32, St3gal6

Down-regulated or lower (268):
Nr1h3, Sult1a1, Stard10, Adh1c, Plbd2, Notch2, Rps15, Stmn1, Retsat, Fcgrt, Ahcy, Plpp2, Pgk1, Ldha, Echs1, Slc6a13, Reep6, Cbs, C9, Rmnd5a, Nr1h4, Hectd1, Hspa5, Adamtsl4, Creg1,
Dnajc8, Selenop, Psmd2, Scp2, Mxd4, Ang, Sparc, Lrp1, Stat2, Ibsp, Stac3, Itih3, Gne, Alb, Rnase4, Tuba1b, Cd74, Apoa5, Hp, Gc, Os9, Gabarap, Hal, Prodh2, Rnf10,
Rad23b, Rnf19a, Isca2, Pttg1ip, Kcna2, Tspan31, Acp2, Anpep, Serpina3m, Lman1, Cdo1, Apoa2, Cldn3, Atp5f1a, Fmo1, Dmgdh, Apoe, Sert1, Cops9, Ppp1r3c, Fahd1, Clp1, Pxmp2, Scarb1, Coa5,
Cp, Furin, Dab2ip, Dlc1, C1qc, Cggbp1, Usp3, Ftcd, Masp2, Hrg, Col18a1, Vkorc1, Tprg1l, Nr0b2, Aox1, Fcna, Tln1, Cd302, Asic3, Napa, Wbp1l, Golga7, Serpina3n, Tpcn1, Serpina11,
Nqo1, C2, Amacr, F5, Tyrobp, Fgb, C1qb, Proc, Tmbim6, Ei24, Khk, Kat2b, Sts, Azgp1, Fetub, Tmem176a, Cyp1a2, Ldhal1, Csad, Osgin1, Pts, Csde1, Ppdpf, Plcg1, Gsap,
Nt5e, Fbp1, C17h6orf62-ps1, HSD3B, Pnrc1, Ctdsp1, Nptxr, Psme4, Dexi, Myh9, Ninj1, Snx5, G0s2, Pah, Amfr, Alcam, Dcaf4, Slco2b1, Plg, Grn, Mgat4b, Plk2, Vegfa, Acadvl, Lamp1,
Acox1, Ndufs7, Tcp1, Stt3b, Agpat2, Tmem150a, Cyp2f4, Eif4g2, Hao2, Slc22a18, Etfb, Mat1a, Cd14, Pitpnb, Bmp1, Prkd3, Pxmp4, Pgap6, Ctsh, Shfl, Cpb2, Rab29, Tmem205, Cfi, F10,
Uqcrh, Pmvk, Gnmt, Sumo3, Mst1, Fbxo9, Sigmar1, Sult2a1, Gls2, Abhd14b, Akr1a1, Eif5, Sft2d2, Cdv3l1, Baat, Prdx4, Serpina10, Dcun1d5, Prelid1, Cideb, Prodh1, Cavin3, Tars1, Cpn1, Serpind1,
Carhsp1, Map2k5, Oas1k, G6pc1, Serping1, Atp6v0b, Adhfe1, Alas2, Aldh3a2, Macrod1, Hsd3b7, Nit1, As3mt, Lcat, Nomo1, Prph, Znrf1, Ip6k1, Clu, Bsg, Tpt1, Rrp7a, Aspg, Stmp1, Dcxr,
Gda, Eef2, Msrb1, Cyp4f6, Abcc6, Shmt2, Acads, Abcb11, Bnip3l, Ndufa3, Tacr1, Srd5a1, Agt, Bckdhb, Ccdc47, Vdac3, Mif, Arap1, Apcs, Oplah, Cyp3a18, Serpina3c, Timm13, Rpl6, Nrep,
Marchf6, Diaph1, Nrbp2, Klkb1, Pigr, Vtn, Eci3, Papss2, Grhpr, Itih4, Cxxc5, Rida, Wsb2, Pccb, Cxcl9, Mpdu1, C3, Acsl4

Gene set: Naloxone-76 mg/kg in Saline-Rat-Liver-5d
